Organism: Homo sapiens
Source: Enrichr library LINCS L1000 Chem Pert
Set type: genes differentially expressed after treatment with a drug or compound
Resource: https://clue.io/

Up-regulated or higher (94):
- ABL1 (ABL proto-oncogene 1, non-receptor tyrosine kinase)
- ACOX1 (acyl-CoA oxidase 1)
- ACP5 (acid phosphatase 5, tartrate resistant)
- ALOX5AP (arachidonate 5-lipoxygenase activating protein)
- ANAPC5 (anaphase promoting complex subunit 5)
- APOE (apolipoprotein E)
- ARHGAP28 (Rho GTPase activating protein 28)
- ATP6V0A2 (ATPase H+ transporting V0 subunit a2)
- ATP6V0E1 (ATPase H+ transporting V0 subunit e1)
- ATXN2L (ataxin 2 like)
- AVIL (advillin)
- BATF (basic leucine zipper ATF-like transcription factor)
- BIRC5 (baculoviral IAP repeat containing 5)
- CA12 (carbonic anhydrase 12)
- CACNA1D (calcium voltage-gated channel subunit alpha1 D)
- CACYBP (calcyclin binding protein)
- CALY (calcyon neuron specific vesicular protein)
- CBFA2T2 (CBFA2/RUNX1 partner transcriptional co-repressor 2)
- CCDC144A (coiled-coil domain containing 144A)
- CCL8 (C-C motif chemokine ligand 8)
- CD4 (CD4 molecule)
- CDK2 (cyclin dependent kinase 2)
- CDS2 (CDP-diacylglycerol synthase 2)
- CEP104 (centrosomal protein 104)
- CEP164 (centrosomal protein 164)
- CES2 (carboxylesterase 2)
- CFAP45 (cilia and flagella associated protein 45)
- CHMP2B (charged multivesicular body protein 2B)
- CHRDL1 (chordin like 1)
- CIZ1 (CDKN1A interacting zinc finger protein 1)
- CLASP2 (cytoplasmic linker associated protein 2)
- CLPX (caseinolytic mitochondrial matrix peptidase chaperone subunit X)
- CLTA (clathrin light chain A)
- CRISP1 (cysteine rich secretory protein 1)
- CRISP3 (cysteine rich secretory protein 3)
- CRK (CRK proto-oncogene, adaptor protein)
- CXCL11 (C-X-C motif chemokine ligand 11)
- CYP39A1 (cytochrome P450 family 39 subfamily A member 1)
- DECR2 (2,4-dienoyl-CoA reductase 2)
- DHRS12 (dehydrogenase/reductase 12)
- DLGAP1 (DLG associated protein 1)
- DLGAP4 (DLG associated protein 4)
- DNAJC9 (DnaJ heat shock protein family (Hsp40) member C9)
- DPT (dermatopontin)
- DSG2 (desmoglein 2)
- DTL (denticleless E3 ubiquitin protein ligase adapter)
- DTX2 (deltex E3 ubiquitin ligase 2)
- DYRK2 (dual specificity tyrosine phosphorylation regulated kinase 2)
- EIF1AX (eukaryotic translation initiation factor 1A X-linked)
- ELP4 (elongator acetyltransferase complex subunit 4)
- EP400 (E1A binding protein p400)
- EPRS1 (glutamyl-prolyl-tRNA synthetase 1)
- ERG28 (ergosterol biosynthesis 28 homolog)
- FRS2 (fibroblast growth factor receptor substrate 2)
- GMNN (geminin DNA replication inhibitor)
- GNAI3 (G protein subunit alpha i3)
- GNB5 (G protein subunit beta 5)
- GPR12 (G protein-coupled receptor 12)
- HTR3A (5-hydroxytryptamine receptor 3A)
- IGFBP1 (insulin like growth factor binding protein 1)
- ITGB3 (integrin subunit beta 3)
- ITPK1 (inositol-tetrakisphosphate 1-kinase)
- KLK2 (kallikrein related peptidase 2)
- LIMK2 (LIM domain kinase 2)
- MEAK7 (MTOR associated protein MEAK7)
- MSH6 (mutS homolog 6)
- MVP (major vault protein)
- NAXD (NAD(P)HX dehydratase)
- NOTCH1 (notch receptor 1)
- NR2F6 (nuclear receptor subfamily 2 group F member 6)
- NRXN3 (neurexin 3)
- OR10J1 (olfactory receptor family 10 subfamily J member 1)
- PLEKHH3 (pleckstrin homology, MyTH4 and FERM domain containing H3)
- PMAIP1 (phorbol-12-myristate-13-acetate-induced protein 1)
- PNLIPRP2 (pancreatic lipase related protein 2 (gene/pseudogene))
- PNP (purine nucleoside phosphorylase)
- POLR1HASP (POLR1H antisense, pseudogene)
- RPL39L (ribosomal protein L39 like)
- SMC1A (structural maintenance of chromosomes 1A)
- TM9SF1 (transmembrane 9 superfamily member 1)
- TMEM259 (transmembrane protein 259)
- ZNF839 (zinc finger protein 839)
- ZNF84 (zinc finger protein 84)
- ZNF93 (zinc finger protein 93)
- ZNHIT1 (zinc finger HIT-type containing 1)
- ZNRF4 (zinc and ring finger 4)
- ZP2 (zona pellucida glycoprotein 2)
- ZPBP (zona pellucida binding protein)
- ZRSR2 (zinc finger CCCH-type, RNA binding motif and serine/arginine rich 2)
- ZSCAN12 (zinc finger and SCAN domain containing 12)
- ZSCAN16 (zinc finger and SCAN domain containing 16)
- ZYX (zyxin)
- ZZEF1 (zinc finger ZZ-type and EF-hand domain containing 1)
- ZZZ3 (zinc finger ZZ-type containing 3)

Down-regulated or lower (51):
- AASS (aminoadipate-semialdehyde synthase)
- ADAMTS7 (ADAM metallopeptidase with thrombospondin type 1 motif 7)
- AKT1 (AKT serine/threonine kinase 1)
- ANKRA2 (ankyrin repeat family A member 2)
- ANXA11 (annexin A11)
- AOX1 (aldehyde oxidase 1)
- AP3D1 (adaptor related protein complex 3 subunit delta 1)
- APC2 (APC regulator of Wnt signaling pathway 2)
- ARID5B (AT-rich interaction domain 5B)
- ASGR2 (asialoglycoprotein receptor 2)
- BIN1 (bridging integrator 1)
- CARMIL1 (capping protein regulator and myosin 1 linker 1)
- CAV1 (caveolin 1)
- CCNC (cyclin C)
- CDKN2D (cyclin dependent kinase inhibitor 2D)
- CHD8 (chromodomain helicase DNA binding protein 8)
- COX7C (cytochrome c oxidase subunit 7C)
- DDX28 (DEAD-box helicase 28)
- DDX60 (DExD/H-box helicase 60)
- DFFB (DNA fragmentation factor subunit beta)
- DPYD (dihydropyrimidine dehydrogenase)
- DRAM1 (DNA damage regulated autophagy modulator 1)
- EFCAB11 (EF-hand calcium binding domain 11)
- EIF1AX (eukaryotic translation initiation factor 1A X-linked)
- EIF3M (eukaryotic translation initiation factor 3 subunit M)
- ELOVL5 (ELOVL fatty acid elongase 5)
- GNG11 (G protein subunit gamma 11)
- GORASP2 (golgi reassembly stacking protein 2)
- GPR137 (G protein-coupled receptor 137)
- HHEX (hematopoietically expressed homeobox)
- HOOK1 (hook microtubule tethering protein 1)
- HTT (huntingtin)
- IFT81 (intraflagellar transport 81)
- IKBKE (inhibitor of nuclear factor kappa B kinase subunit epsilon)
- KCTD5 (potassium channel tetramerization domain containing 5)
- KLHL21 (kelch like family member 21)
- LAMP5 (lysosome associated membrane protein 5)
- LOC100508797
- NMT1 (N-myristoyltransferase 1)
- NOP14-AS1 (NOP14 antisense RNA 1)
- REX1BD (required for excision 1-B domain containing)
- RGS2 (regulator of G protein signaling 2)
- SLC5A6 (solute carrier family 5 member 6)
- SMNDC1 (survival motor neuron domain containing 1)
- SPDL1 (spindle apparatus coiled-coil protein 1)
- TIMM9 (translocase of inner mitochondrial membrane 9)
- TSKU (tsukushi, small leucine rich proteoglycan)
- URI1 (URI1 prefoldin like chaperone)
- XBP1 (X-box binding protein 1)
- YRDC (yrdC N6-threonylcarbamoyltransferase domain containing)
- ZNF768 (zinc finger protein 768)

Gene list: CPC002 HA1E 24H-kb-r7943 mesylate-10.0
